# MEK inhibitor (MEKi -AZD6244) 10127622 human GSE55624 sample 3250

Organism: Homo sapiens
Source: Enrichr library Drug Perturbations from GEO
Set type: genes differentially expressed after treatment with a drug or compound
Resource: http://www.ncbi.nlm.nih.gov/geo/

Up-regulated or higher (275):
ACTB, ACTG1, ADM, AJUBA, ALDH1B1, ALMS1-IT1, AMD1, AMMECR1L, AMOTL2, ANAPC11, ANXA2P2, ARL4A, ARRDC3, ATF4, ATP13A3, ATP1B1, BAMBI, BIRC2, BIRC3, BLCAP, BMP4, BRIP1, C1orf198, C6orf62, CAPNS1,
CASC3, CASP7, CAV1, CAV2, CCN1, CD24, CD83, CDH1, CDKN1A, CDKN2B, CDV3, CEBPG, CEMIP2, CHSY1, CIRBP, CITED2, CLPTM1L, CNBP, CNN2, CNN3, COQ10A, CPEB2, CRIM1, CRISPLD2, CSRP1,
CST1, CST4, CTPS1, CXADR, CXCL1, CXCL14, CXCL3, CYCS, DCAF6, DDX20, DKK1, DYNLT3, EDN2, EEF1A1, EEF1A1P9, EIF1, ELF3, EPPK1, EPR1, ETS1, EZR, F3, FAM107B, FAM171A1, FERMT2,
FHL2, FOSL2, FTH1, GABPB1, GADD45A, GADD45B, GCH1, H1-2, H2AC25, H2AC6, H2BC12L, H2BC21, HEG1, HMGN2, HOXC6, HSP90AA1, HSPA1B, HSPA8, HSPB1, ICAM1, IL32, INSIG2, JARID2, JUN, KCTD11,
KLF6, KLF7, KRT13, KRT23, KRT5, KRT80, KRTAP2-3, KRTAP3-1, LAMP3, LATS2, LCOR, LENG8, LHFPL2, LHFPL6, LINC01119, LNX2, LOC100505497, LOC100505584, LOC100505937, LOC100506828, LOC100507328, LOC100507507, LOC100508591, LOC100509558, LOC440983,
LOC728825, LRRC47, MAB21L4, MAFB, MALAT1, MAP1B, MAPK6, MB21D2, MID1, MIR1244-3, MIR21, MIR22HG, MIR23AHG, MIR503HG, MISP, MMGT1, MORC4, MPZL2, MT-CO1, MT-CO2, MT-ND2, MT-ND4, MT1E, MT1F, MT1G,
MT1H, MT1HL1, MT1X, MT2A, MTHFD2, MTM1, MYADM, MYH9, MYL6, MYL9, NABP1, NFKBIA, NME7, NOCT, NOTCH2NLA, NPC2, NPM1, NR2F1, NRIP3, NUAK2, ODC1, OTUD1, OXTR, PALS1, PCSK5,
PFN2, PIM3, PLAUR, PLEKHA1, POLR2I, PPIA, PPIF, PPM1B, PPME1, PRELID3B, PROSER2, PSTPIP2, QPCT, RAP2B, RBM12, RGCC, RGS9, RHPN2, RIN2, RND3, RPL21, RPL23A, RPL32, RPL34, RPL36,
RPL37A, RPL38, RPL39, RPL41, RPL9, RPS11, RPS13, RPS18, RPS20, RPS23, RPS26, RPS7, RPSA, RUBCNL, SBDS, SDC4, SELENOK, SEM1, SERTAD2, SFN, SGPL1, SH3BGRL2, SLC2A14, SLC2A3, SLC30A1,
SLC31A2, SLC5A3, SLC7A1, SNAPC1, SNHG1, SP6, SRF, SRSF6, STARD4, STC2, STEAP2, STRADB, SUCO, TGFB1I1, THBS1, TMEM45A, TNFAIP2, TNFAIP3, TNFRSF12A, TNFRSF21, TNIP1, TNNC1, TOB1, TP53INP2, TPM1,
TRIM16, TSPAN13, TUBB6, TUFT1, TXNRD1, UBA52, UCP2, ULBP2, USP43, VANGL2, VCL, VMP1, WBP1L, YWHAG, ZBTB21, ZBTB43, ZDBF2, ZFPM2, ZNF146, ZNF217, ZNF260, ZNF45, ZNF468, ZNF675, ZXDA

Down-regulated or lower (325):
PRAG1, FANCL, EEIG2, SPIN4, SEC14L1, PIK3C2B, PRF1, SERINC5, SH3KBP1, DSP, FAT1, TGFBI, SAT1, LPCAT2, SLC16A1, NAPG, RASSF3, DLG5, DNAJB6, POLE3, ALDH9A1, MRPS24, LOC100130468, HOXA3, TMEM69,
PDP1, IRF2BP2, PALD1, MYL12A, UBA2, PSRC1, PDGFA, EIF5A2, EGR1, UNG, MRPL48, KDM7A, SCAF8, CHMP5, GJB1, RNF43, C19orf53, AIRIM, ORAI3, FUCA1, TMEM243, MCM4, SPRY2, MT-CO3, GLRX2,
UBLCP1, PPIP5K2, PAX6, EGR3, NANOS1, CPOX, SKIDA1, GPSM2, IER2, TRBC1, COA6, EIF2A, TMX3, DCTPP1, HOXA9, PMEPA1, NET1, CDCA7L, TCERG1, SPRED2, ZNHIT3, IER3, RPIA, TINAGL1, NGFR,
ABTB3, RNF220, PIGW, HSD17B11, ETV5, PHB2, CYB5B, AFAP1L2, SORBS1, DCUN1D3, TNS4, LASP1, LOC285074, APCDD1, WNT5A, B3GNT2, TMT1B, NDC80, WASHC2A, PPIL3, TNFRSF1B, ROCK2, APOBEC3C, TNFRSF1A, AHSA1,
ID2, EMP1, RAD21, EPHA4, TXNDC12, RFLNB, HDAC4, GLRX, MTRES1, RETREG3, ASB4, SDHAF3, SLC38A2, PHLDA1, APP, DUSP5, CXXC5, DUSP6, DHCR24, PTPRJ, LOC100288675, GPRC5A, TPBG, ARHGAP12, IRS1,
BNIP3L, C16orf54, ELK3, SPRY4, DBF4, IRF2BPL, PTPRN2, CXCR4, CCND1, ARHGEF18, ILF2, CD63, METTL23, SWI5, MRPL3, AP1S2, SIMC1, SMURF2, ASAP2, EPHA2, POC1B, RRM2B, UNC50, SHQ1, CHCHD4,
PPP1CC, GLCE, UCK2, GLRX5, EDAR, RMI2, THOC3, ZCCHC24, LIMS3, HOXB7, ARHGEF3, DEPDC7, IRS2, SH2D4A, EBNA1BP2, APOBEC3B, TIAM1, NDUFB3, TTK, YAP1, SPRY4-IT1, CLCC1, HOXB5, LINC00623, DHRS3,
ITGB5, PARP4, RAP2C, TXNIP, TBC1D4, EN2, CLDN11, MOAP1, CPSF3, TMEM123, NFE2L3, PIM1, WDR3, IGFBP4, TMEM163, PPIL1, HERPUD1, ERVMER34-1, CDC25B, POP7, SOWAHC, SMNDC1, GTF3A, DOCK9, UBE2E3,
HOXB6, MGAT5, ARL4C, ITGA6, SLC1A5, ETV3, JTB, TIMP1, SEPHS2, AATF, GOLPH3L, SLC39A10, IPO7, NIF3L1, RRAGA, KCNJ5, POLR1G, SLC16A6, ZNF706, RDH14, MRGBP, PSMG1, BEX3, SLC48A1, HOXB8,
SLC25A44, KHDC4, SCN5A, OSBPL3, ALDH1A3, VSNL1, MAP3K1, KDM7A-DT, FZD7, TSPAN5, KLK6, MALL, HOXA7, IGFBP3, METAP1, CRY1, BMP7, DEPDC1B, EVA1C, GLI3, TOPBP1, PAN3, SHC1, SLTM, IL17RD,
TMEM126A, SERPINE1, LMNB1, EPOP, IGFBP6, CKS1B, HOXB3, CHST11, SOX9, ADORA2B, SYNE3, RETREG2, SNX9, HNRNPUL1, HMGA1, SYPL1, ANXA6, ZIC2, THAP10, THAP1, RACGAP1, SLC20A1, IRF2, CHCHD3, IER5,
CTDSP2, SAV1, PTCH1, PABPC3, PFAS, FAM171B, SHISA5, HOXA1, HOXA10, ADCY3, MTHFD1, TIMCC, TXNDC5, IK, PUM1, CTR9, AFF1, TLE3, TPRKB, BCAP31, MYEOV, ARMC10, ACAP2, MRPS6, POLR2G,
NCAPD2, SINHCAF, PLP2, VDR, GSTO1, TMA7, METTL9, FAM8A1, SCRN1, GPR137B, DNMBP, PCBP1, TIPARP, KLF10, DHX15, SMARCD2, FGF19, CTDSP1, PPT1, B4GALT5, TAF5, NDP, OXR1, SLC7A7, S100A16

Study: GSE55624
